# CPC018 A549 6H-cyclosporin a-10.0

Organism: Homo sapiens
Source: Enrichr library LINCS L1000 Chem Pert
Set type: genes differentially expressed after treatment with a drug or compound
Resource: https://clue.io/

Up-regulated or higher (80):
- ADAM10 (ADAM metallopeptidase domain 10)
- ADH5 (alcohol dehydrogenase 5 (class III), chi polypeptide)
- AK2 (adenylate kinase 2)
- ALMS1 (ALMS1 centrosome and basal body associated protein)
- ANKRD26 (ankyrin repeat domain 26)
- APEH (acylaminoacyl-peptide hydrolase)
- APMAP (adipocyte plasma membrane associated protein)
- APOE (apolipoprotein E)
- APOOL (apolipoprotein O like)
- ASB4 (ankyrin repeat and SOCS box containing 4)
- ATP11B (ATPase phospholipid transporting 11B (putative))
- C11orf71 (chromosome 11 open reading frame 71)
- C2CD5 (C2 calcium dependent domain containing 5)
- C5 (complement C5)
- CBLL1 (Cbl proto-oncogene like 1)
- CCL25 (C-C motif chemokine ligand 25)
- CD40 (CD40 molecule)
- CD80 (CD80 molecule)
- CDC14B (cell division cycle 14B)
- CHRNA9 (cholinergic receptor nicotinic alpha 9 subunit)
- CLCNKB (chloride voltage-gated channel Kb)
- COCH (cochlin)
- CPD (carboxypeptidase D)
- CYP1A2 (cytochrome P450 family 1 subfamily A member 2)
- CYP2J2 (cytochrome P450 family 2 subfamily J member 2)
- CYP51A1 (cytochrome P450 family 51 subfamily A member 1)
- DDB1 (damage specific DNA binding protein 1)
- EPS8 (EGFR pathway substrate 8, signaling adaptor)
- FAM149B1 (family with sequence similarity 149 member B1)
- FAM234B (family with sequence similarity 234 member B)
- GRID2 (glutamate ionotropic receptor delta type subunit 2)
- GSAP (gamma-secretase activating protein)
- HLA-DRA (major histocompatibility complex, class II, DR alpha)
- HNRNPH2 (heterogeneous nuclear ribonucleoprotein H2)
- HSD17B11 (hydroxysteroid 17-beta dehydrogenase 11)
- IGF1R (insulin like growth factor 1 receptor)
- IKBKB (inhibitor of nuclear factor kappa B kinase subunit beta)
- IRS4 (insulin receptor substrate 4)
- ITGA5 (integrin subunit alpha 5)
- ITGA6 (integrin subunit alpha 6)
- ITGA8 (integrin subunit alpha 8)
- JMJD7 (jumonji domain containing 7)
- KDM4A (lysine demethylase 4A)
- LMO4 (LIM domain only 4)
- MNAT1 (MNAT1 component of CDK activating kinase)
- MVB12B (multivesicular body subunit 12B)
- NOX4 (NADPH oxidase 4)
- NPAS2 (neuronal PAS domain protein 2)
- NPBWR2 (neuropeptides B and W receptor 2)
- NPEPL1 (aminopeptidase like 1)
- NPRL3 (NPR3 like, GATOR1 complex subunit)
- NPY (neuropeptide Y)
- NRXN2 (neurexin 2)
- OTOF (otoferlin)
- PATJ (PATJ crumbs cell polarity complex component)
- PCLAF (PCNA clamp associated factor)
- PKLR (pyruvate kinase L/R)
- PLCE1 (phospholipase C epsilon 1)
- PLSCR2 (phospholipid scramblase 2)
- PMP22 (peripheral myelin protein 22)
- PPARG (peroxisome proliferator activated receptor gamma)
- PPFIBP2 (PPFIB scaffold protein 2)
- PRKAG2 (protein kinase AMP-activated non-catalytic subunit gamma 2)
- REEP4 (receptor accessory protein 4)
- RPA2 (replication protein A2)
- RPL18 (ribosomal protein L18)
- RRP12 (ribosomal RNA processing 12 homolog)
- RTN3 (reticulon 3)
- SLC29A1 (solute carrier family 29 member 1 (Augustine blood group))
- SNCA (synuclein alpha)
- ST3GAL6 (ST3 beta-galactoside alpha-2,3-sialyltransferase 6)
- TAF4 (TATA-box binding protein associated factor 4)
- TAF6 (TATA-box binding protein associated factor 6)
- TERF2IP (TERF2 interacting protein)
- TMEM230 (transmembrane protein 230)
- TRIM13 (tripartite motif containing 13)
- WFDC8 (WAP four-disulfide core domain 8)
- ZNF646 (zinc finger protein 646)
- ZNRF4 (zinc and ring finger 4)
- ZRSR2 (zinc finger CCCH-type, RNA binding motif and serine/arginine rich 2)

Down-regulated or lower (32):
- NIPSNAP1 (nipsnap homolog 1)
- TMEM267 (transmembrane protein 267)
- STAT5B (signal transducer and activator of transcription 5B)
- GFI1B (growth factor independent 1B transcriptional repressor)
- OXCT1 (3-oxoacid CoA-transferase 1)
- CYP3A43 (cytochrome P450 family 3 subfamily A member 43)
- ASB1 (ankyrin repeat and SOCS box containing 1)
- GTF2E2 (general transcription factor IIE subunit 2)
- HCG4 (HLA complex group 4)
- FKBP4 (FKBP prolyl isomerase 4)
- FAM184A (family with sequence similarity 184 member A)
- CCL5 (C-C motif chemokine ligand 5)
- AKT3 (AKT serine/threonine kinase 3)
- RAB27A (RAB27A, member RAS oncogene family)
- ACSL5 (acyl-CoA synthetase long chain family member 5)
- NMT1 (N-myristoyltransferase 1)
- DPY19L2P2 (DPY19L2 pseudogene 2)
- DAXX (death domain associated protein)
- RAB11FIP2 (RAB11 family interacting protein 2)
- EGFR (epidermal growth factor receptor)
- ARRB2 (arrestin beta 2)
- ARL6IP1 (ARL6 interacting reticulophagy regulator 1)
- TFDP1 (transcription factor Dp-1)
- BCAT2 (branched chain amino acid transaminase 2)
- HROB (homologous recombination factor with OB-fold)
- CD86 (CD86 molecule)
- DUSP3 (dual specificity phosphatase 3)
- DDX27 (DEAD-box helicase 27)
- DEGS1 (delta 4-desaturase, sphingolipid 1)
- AMIGO2 (adhesion molecule with Ig like domain 2)
- UFM1 (ubiquitin fold modifier 1)
- ADGRB3 (adhesion G protein-coupled receptor B3)
